IRS4 KO mouse GSE2556 sample 2540
Mus musculus, Enrichr library Gene Perturbations from GEO

Study: GSE2556
Set type: genes differentially expressed after knockdown, knockout, mutation or overexpression of the named gene
Resource: http://www.ncbi.nlm.nih.gov/geo/

Up-regulated or higher (383):
Cox7c, Iigp1, Vmp1, Selenoh, Hspd1, Cdc37, Sdhd, Nop10, Rpl19, Lmna, Gars1, Ccl2, Rps5, Isg15, Plin2, H2-K1, Psmb9, Ube4b, C1qtnf12, Irgm2, Ndufa7, Hsp90ab1, Rpl6, Pkd2, Cavin3,
Mdh2, Uqcc2, Arhgdia, Clic1, H2-D1, Tmem223, Ctsl, Bri3, Cct7, Sgk1, Eif3k, H3f3b, Pcolce, Twist2, Bud31, Gabarap, Cebpd, Rnaset2a, Thbs1, Esd, Trim28, Csf1, Nupr1, Slc39a7, Oaz1-ps,
Vamp8, Nudt9, Psmb7, Myadm, Snrpd2, Cxcl12, Cox7a2, Ran, Actg1, Gpi1, Psme2, Prdx1, Txndc5, Pcna, Acot7, Colgalt1, Mcm7, H2-Q2, S100a10, Idi1, Tubb3, H2-L, Ranbp1, Ddx5, Sprr1a,
Eif3g, Dnaaf10, Tmod3, Cited2, Rpl7a, Rpl22l1, Ndufs3, Fads1, Srsf5, Eef1d, Stx12, Suclg1, Ociad1, Aebp1, Erh, Ubl5, Ptov1, Ssna1, Rps3, Eef2, Nfix, Cnbp, Rps23, Asah1, Gapdh,
Erg28, Litaf, Calu, Fgf7, Gm15772, Cd164, Rpl36, LOC100504882, Rpl13a, Eif3c, Ifit1, Eif4a3, Ldha, Serpinb6a, Ppia, Hk1, Tmed4, Tor1aip2, Snu13, Gsn, Anxa4, Col6a1, Srebf1, Pkm, Rps27a,
Nucleolin, Uqcrb, Grn, Bsg, Dusp1, Ugt1a10, Polr2f, Tapbp, Rpl27a-ps4, Ifit3, Gm10221, Dlk1, Psma2, Tkt, Rack1, Phb2, Dynlt1a, Pgam1, S100a6, Ifi35, Sec61b, C4a, Lgals3bp, Pdhb, Pcdhga10,
Msn, Ctsb, Septin9, Nherf1, Rpl3, Atp5if1, Hint1, Hif1a, Cd63, Dctn3, Crip1, Tap1, Tspo, Dscaml1, Tuba1c, Arpc2, Rbm3, Scd2, Txn1, Rps19, Zic1, Plac8, Hspa8, Selenof, Gsto1,
Fn1, Psmb3, Gbp2, Agt, H2-T22, Lrp1, Psma6, Ifi211, Atp5pf, Coro1b, Serpinh1, Ssrp1, Scpep1, Psma4, Tpi1, Fdps, Snrpg, Csrp2, Ly6a, S100a11, Cd81, Rps16-ps2, Acly, Gm11353, Arf4,
Npc2, Pdcd5, Ifitm3, Spp1, Ddah2, Eno1b, Drg1, Anxa2, Igtp, Mgst1, Ndufa9, Btf3, Lgals9, Gstp1, H3f3a, Tubb5, Elob, Crabp1, Thbs2, Rpl8, Rin2, Tgfbi, Msmo1, Lmo4, Cd47,
Shisa5, Atp5f1a, Itgav, Pttg1ip, Ifi27l2a, Col8a1, Ogfr, Rps13, Rabac1, Ftl1-ps2, Lsm7, Cstb, Dbnl, Postn, Usp18, Prkar1a, Brk1, H2-K2, Myl12a, Psme1, Meg3, Glmp, Rps7, Fbln2, Lxn,
Sdhc, Atp6v1g1, Lamp1, Gps1, Uqcr10, Cfl1, Anxa1, Psmb6, Hmgcs1, Capn1, Uqcr11, Dbi, Hspa9, Ifi204, Stmn1, Rpl28, Rac1, Atf4, Aldoa, Wdr81, Ptms, H2-Q7, Atox1, Mt1, GM20341,
Xpnpep1, Ndufb8, Grina, Rpsa-ps10, Hcfc1r1, Cd9, Rpl10a, Slc1a4, Fdft1, Atp5po, Arl6ip1, Banf1, Ubb, Mt2, Tgtp1, Rtn4, Ahnak, Apoe, Cdk4, Lgals3, Cops6, Pnp, Cltc, Scx, Scd1,
Llgl1, Tpp1, Plk3, Anp32b, Atp6v0c, Itm2b, Ccl5, Sec31a, Grcc10, Sparc, Arf1, Rpl21, B2m, Ttc3, H2bc4, Hmox1, Dazap2, Ccl7, Ly6e, Maged1, Ldlr, Gbp3, Apex1, Cadm1, Prmt1,
Rps18-ps6, Trappc2l, Eif3d, Ndufa11, Anxa5, Gas5, Prpf6, Cyp1b1, Ubc, Ccl9, Tomm34, Cdkn1c, Gnb2, Gbp7, Apod, Psat1, Serpinf1, Tsc22d1, Pgk1, Atp6v1e1, Znfx1, Rpl37, Ankfy1, Psmd4, Higd2a,
Nisch, Atp5f1e, Sqstm1, Cyb5r3, Sqle, Ank, Psmb10, Fah, Dap, Fth1, Mgp, Cct5, Isg20, Polr2g, Ctsa, Ndufs2, Lgals1, Gfer, Atp5mj, Ndufv1, Psmb8, Irf9, Uqcrq, Asns, Tmsb10,
Rela, Jpt1, Txnl4a, Micos10, Bgn, Rps15a, Bdnf, Eif1

Down-regulated or lower (217):
GM19947 Nrp1 Hamp Bmi1 Tmpo Ltbp3 Rpl5 Gstm1 Cox5b Tle5 Gas1 Gm9222 Dmpk Srst Smc4 Yipf4 Acaa2 Acta1 Tpm1 Gm14326 Penk Krtcap2 Cyb5a App Azgp1
H2az2 Sfrp2 Hmgn1 Six2 Rps3a1 Med27 Kcnj9 Cd99 Gas2 Nid2 Nrep Nadk H19 Rps11 Strn3 Rpl34 Plagl1 Erdr1x Rspo2 Eif2s3x Man2a1 Myl1 Ccna2 Rps27rt Tceal9
Ephx1 Cst3 St3gal1 Fabp5 Polr2m Rplp1 Vegfd Cyp2c39 Lpl Gnai2 Cfap68 Slc27a1 Dstn Rpl41 Col3a1 Morf4l2 Tbc1d24 Inpp4a Pabpc1 Atp1b3 Med12 Top1 Eif1b Tmem176b Tmem165
Phxr5 Plp2 Hsp90b1 Pla2g1b Prdx4 Sgip1 Rpl10 Arhgdib Itm2a Tgfb1i1 H2af-ps2 Rsu1 Gnai3 Armcx2 Itpkb Rab9 Gja1 Surf4 Calm1 Tcf12 Kdelr3 Actc1 Aco2 Mfge8 H3c2
Ly6c1 Rnf141 Ybx1 Gm6570 Kif20a Nipsnap2 Nomo1 Cdc16 Xist Acadm Cog6 Ostc Ndufb5 Cdip1 Sfrp1 Trio Col4a2 Hpcal1 Gpc4 Ctdsp2 Rpl23a Actb Vsnl1 Gm10845 Timp3
Eif4ebp2 Tpbg H2ac6 Plpp3 Crtap Gnas S100a4 Rps24 Ube2r2 Rxrb Serinc3 Adm Slc38a4 Foxo4 Tnni1 Col5a1 Rbbp7 Chd4 Rab18 Calml4 Marcks Vcam1 Sec23a Ssr3 Laptm4a
Rps10 Jund Capn6 BC094435 Ppib Sod1 Tuba1b Vbp1 Serpina3n Dcn Rps28 Ubl3 Fstl1 Akr1b8 Myog Sar1a Rps2 Acta2 Tuba1a Svil Dnm1 Col6a3 Rplp0 Cox7a2l Atp5f1c
Islr Igf2 Eef1a1 Col5a2 Adh1 Lum Cox6a1 Twsg1 Rps26 Amotl2 Col1a2 Ccn3 Tmsb4x Gorasp2 Sparcl1 Igsf10 Rpl13 Ryk Pcp2 Pnrc2 Tff1 Rab10 Myl12b Ppl Cbfb
Rbms1 Raly Atp5mk Sgce Tpt1 Lsp1 Tmem119 Tagln Col4a1 Zfp292 Hccs Col1a1 Ppic Hopx BC026585 Gnb1 Dkk3
